Organism: Mus musculus
Source: Enrichr library HDSigDB Mouse 2021
Set type: gene signatures collected for Huntington's disease research
Resource: https://www.hdinhd.org/

Genes (975):
Ccdc142 Pah Eci3 Mical1 Comp Rab43 Tnpo3 Pigq Cald1 Smyd5 Bola3 Mns1 Znrf2 Gnb3 Pkmyt1 Itpr1 Sumf2 Nemp1 Mustn1 Siva1 Jph4 Upk3a Fitm1 Lsm8 Bckdhb
Ptp4a3 Ercc6l Tmem98 Rfc3 Ano9 Bcar1 Isy1 Haus4 Trmt10a Pola2 Chd4 Ccdc136 Hid1 Eefsec Uck2 Lipe Dctd Alad Mcm3 Nr2c2 Ulk4 Hmgcs2 Tmod1 Aurkb Gnptab
Hspb3 Mbd4 Cxcl9 Pcdhb15 Rad51ap1 Abtb1 Sspn Eif2ak4 Dact1 Recql4 Brca1 Setmar Fbl Sdf4 Abracl Kif7 Mprip Rbsn Tpgs2 Jagn1 Cnnm3 Fzd3 Ptprb Slc37a3 Gprasp1
Adam22 Edem1 Sdk2 Cilk1 St7 Rcan1 Rimbp3 Cyba Tonsl Ppfibp2 Fmc1 Csrp2 Ablim2 Mindy4 Plpp3 Myo1a Tnfaip8 Cdk6 Mrpl35 Phc1 Cep55 Tube1 Ncapd3 Nrp1 Ltb
Akr1b7 Braf Prmt2 Cnot4 Pask Arhgap11a Il18 Ten1 Cdkn2c Dscc1 Gpx1 Igsf8 Mybl2 Pcyox1l Igfbp6 Nudt14 Pex5l Chtf18 Wdfy3 Polr1a Aspm Traf2 Kcnj13 Meaf6 Suclg2
Kbtbd2 Thumpd3 Henmt1 Fat2 Wdr37 Ndc1 Atcay Bbs12 Ddc Dsc3 Dis3 Mcm4 Gpr19 Ticrr Anxa4 Cdca7 Pcif1 Alg10 Naa10 Dhfr Myh3 Ltbr Wif1 Dclre1a Bpgm
Gatad1 Plekha5 Pdia4 Sfpq Sptan1 Dsp Sumf1 Rrh Slc52a2 Agtr2 Skap1 Tmem132a Rpusd3 Mcm2 Shf Pwwp3a Parvb Slc5a6 Bglap2 Prrc2a Pgap6 Arhgap22 Ahcyl2 C1galt1 Rnpepl1
Pde2a Aplf Chrna7 Rmnd5a Cyb5b G0s2 Kcmf1 Eef2k Cndp1 Hspb7 Pde3a Chmp3 Saxo6 Pex1 Vamp8 Ppp1r1a Incenp Lancl2 Cyren Mphosph9 Tpra1 Plk5 C2cd5 Xkr5 Cacna2d1
Lhfpl2 Kntc1 Impdh1 Cpa2 Wdr91 Col2a1 Arhgap21 Chchd3 Cntrob Vgll4 Tmem209 Zbtb20 Ccdc167 L1cam Dtd2 Chrnd Dera Ogg1 Osgep Rims3 Tmem88 Pcdhb13 Ipo9 Ndufa5 Slc10a7
Aig1 Bid Fam234b Il2rb Snai2 Filip1l Gas6 Slit2 Atg7 Recql5 Chst14 Abhd2 Tmem219 Kif15 Scrib Cenpu Tmem147 Adck2 Cmas Nefh Bmp7 Pcdhb7 Sgce Rbbp8 Kcnh3
Mios Hsd17b10 Mcm5 Cdc45 Lgals7 Lix1 Synj2bp Mcur1 Med21 Dclre1b Edn2 Pcdhga1 Lctl Rab6b Atp6v0e2 Ssmem1 Gsdme Suclg1 Macroh2a1 Mybpc1 Cpt1c Tk1 Pclaf Pcdh19 Kif18b
Sgk1 Dppa4 Rpia Rchy1 Intu Ska1 Ascl1 Ppp1r13b Cenpm Exoc4 Gpr22 Acot7 Slc7a7 Dst Ino80b Pafah1b3 Dlx3 Magoh Fgf16 Tmem134 Fancd2 Epsti1 Raf1 Prxl2b Srsf7
Lrrc14 Gnao1 Sclt1 Pianp Malsu1 St8sia1 Klhdc10 Tbc1d7 Recql Trim36 Ptms Arhgef26 Pcdhb19 Lgals3 Rfxank Brk1 Ppp1r16a Atp11a Mkrn1 C2cd3 Szrd1 Arhgef10 Rpa2 Itfg2 Gng12
Gadd45a St3gal5 Rnf17 Tmem139 Pcdhb18 Ing4 Msh2 Triobp Cenpf Macrod1 Pomgnt1 Sohlh2 Pole Tmem74 Cdk1 Tacc3 Tsen2 Tmem243 Frmd6 Cyb5a Pyurf Fam110b Nbeal2 Mgst1 Mrps35
Abcg2 Ing3 Rapsn Capza2 Pdp2 Rpn1 Rev1 Gabrb3 Tpm2 Fhl1 Pmch Cep63 Mgat5b Epcam Cpeb2 Nrf1 Sgpp2 Myl9 Plk4 Pif1 Cct7 Aff1 Timcc Ddx47 Nadsyn1
Asb13 Piezo1 Dhx34 Bend5 Shisa2 Prdm2 Tbc1d8 Nkpd1 Nup133 Exo1 Glipr2 Bora Sort1 Gpr162 Kcnk3 Tmem106b Oscp1 Hspa14 Zc2hc1a Clstn3 Psd Tra2a Ets1 Vdr Zfpm1
Uaca Krit1 Clec3a Adcyap1r1 Foxj2 Paip2b Nfatc2 Plek2 Arap1 Shroom3 Arpc4 Cchcr1 Scube1 Hadh Slc25a13 Cdon Fgg Btbd3 Nnat Htatip2 Ssbp1 Wnk1 Abhd1 Borcs5 Kdm1a
Tln1 Smarcad1 Bag3 Mturn Tulp2 Wdtc1 Tlx2 Ptcd3 Nexn Necab3 Usp39 Cep89 Atrnl1 Skap2 Pcyox1 Fadd Tmtc1 Zxdc Alcam Dctn1 Hcfc1 Slc44a4 Fas Creld1 Tmed1
Pex26 Mogs Pdxdc1 Tia1 Pgap1 Hdac11 Magi1 Rhobtb2 Dennd2a Ttc32 Spr Dlk2 Hmx2 Krabd3 Cad Neto2 Pcdhb16 Atp6v1e1 Kcnh1 Prrc2b Zw10 Tcaf1 Ubn2 Cd3g Pcp2
Add2 Cand2 Znrd2 Hamp2 Kras Etv6 Usp1 Ccdc174 Grk2 Cdo1 Wdr5b Neo1 Dguok Cpped1 Gusb Scamp5 Iffo1 Fcer1g Pcdh9 Zc3hav1 Hmces Herc3 Gmcl1 Lat2 Tgfb3
Phb2 Apobec2 Zc3hav1l Ldlrad4 Nt5dc2 Tm4sf4 Fabp5 Lpcat3 Sfxn5 Erg28 Fam3c Ffar1 Ackr3 Bard1 Rtkn Plekhb1 Slc35b4 Mest Snrnp27 Slc37a1 Cd9 Mad2l1 Rnf103 Stambp Bspry
Ergic2 Rbm4b Ctrc Lsm3 Prkcz Dpep3 Mlf2 Psmc3ip Mfng Ybx3 Slc39a3 Mboat1 Tmem132e Eif2ak3 Actrt2 Mgll Hpf1 Magohb Rtn4r Kng2 Stil Spc25 Il17rc Pold1 Rbm48
Zfyve28 Emg1 Fggy Agk E2f8 Slc4a3 Tfap2c Fbf1 Scap Prim1 Hoxc10 Mrpl51 Enpp7 Ctnnal1 Hormad2 Dpp6 Cxcl10 Sptb Sctr Cenpt Ttc8 Ezh2 Lrp6 Srrm1 Rgn
Klc3 Syn2 Barx1 Cops7a Disp1 Mab21l1 Etv4 Fkbp4 Aup1 Pir Xpc Etnk1 Ndc80 Mrpl14 Tmem176a Vax2 Tspan33 Gabarapl1 Tjp3 Atp6v1f Nop2 Mthfs Ntn3 Bmp3 Rbm43
Crym Syce3 Flna Btbd17 Ctnna2 Cplx2 Prrt4 Tnnc2 Orc6 Gtsf1 Slit3 Ldhb Ptprr Espl1 Sem1 Gstk1 Slco3a1 Nuf2 Pttg1 Ggct Arf5 Cnbp Olfml3 Tsc1 Parva
Ptgis Clpb Ankrd6 Ascl4 Ruvbl1 Nup205 Ints13 Fam13c Fbxo5 Mrpl53 Akap9 Chchd6 Copg1 Syne3 Lrrc42 Cr1l Frmpd1 Ccdc12 Kiz Cck Cstf1 Hipk2 Mtmr14 Lsm4 Cntln
Srsf2 Klhl42 Bub1 Gtpbp10 Cux2 Wdr54 Tax1bp1 Rfx7 Stub1 Hspa2 Agtrap Cdk16 Pole2 Tnfaip8l1 Pnoc Tulp3 Ccdc159 Emc3 Rerg Zmat3 Timp2 Kifc5b Slc12a2 Sh3bp4 Asns
Jag2 Wfdc11 Slc25a26 Snd1 Tubgcp4 Htra2 Serbp1 Mkrn2 Fgfr1op2 Nagk Rrad Kbtbd8 Hap1 Pde9a Tnnt2 Patj Wfikkn1 Mkln1 Snx9 Il17ra Cntrl Dbh Nqo1 Ccser1 Ppp4r1
Slain1 Susd2 Ints7 Smpd4 Spire2 Gtse1 Cnksr2 Shox2 Cdc25b Wrap73 Sema5a Bcl7c Wnt10a Ndufa9 Gfpt1 Grk5 Zc3hc1 Atp13a2 Reep1 Eme1 Usp21 Tatdn2 Mertk Nme3 Asphd2
Cul1 Cavin3 Ncaph2 Gdf5 Wbp1 Plxnd1 Immt Ccdc91 Agrp P3h3 Pik3c2g Spp2 Slc9b1 Phf14 Ttbk2 Paxip1 Optn Naxe Dazl Rpl32 Pdzd11 Fbxw8 Cstb Rskr Fam221a
Plcb4 Kif23 Wasl Adamts9 Ogfrl1 Dennd11 Pigu Slc16a13 Slc11a1 Nup210 Ankrd10 Cdca3 Smpd2 Plec Lmln Vnn1 Eif4e3 Aunip Actn2 Hmcn2 Gcfc2 Plekhg3 Ankrd26 Ccl7 Hibadh
Nphp4 Kmt2a Vegfd Tubg2 Bicdl1 Rad18 Rce1 Armc7 Mad1l1 Rasip1 Kif20a Camk1 Retsat Fgf21 Rbm10 Nup214 Mmel1 Tgfb1i1 Cdc6 Pole4 Podxl2 Mmp24 Trmt10b Large2 Resf1
Map4k1 Aebp2 Pradc1 Hmgn3 Psme4 Hsd17b12 Llgl2 C9 Eci1 Stac Rad52 Eml5 Lyrm9 Psph Tcf19 Setd5 Mims2 Srsf9 Pde4dip Mmp2 Nppb Irx5 P2ry10 Exoc6b Stk35
Lxn Mt3 Luc7l Dcaf1 Trabd Mrps33 Ift122 Tpm3 Trmt44 Krcc1 Casp2 Ppa1 Foxp1 Tedc1 Npy1r Aarsd1 Dnajb14 Ccdc77 Irak2 Nid2 Nat8f6 Igf1r Nrm Pcnx2 Ctdsp1
Uba3 Ptpmt1 Ndufb2 Mrps25 Cep250 Hoxb6 Luc7l2 Hoxb8 Dnajc25 Rsph1 Fbp2 Smdt1 Slc16a11 Kcnma1 Itsn2 Sez6 Kptn Mfge8 Plekha8 Mxd3 Gpatch3 Hoxb13 Polr2f Gng10 Trnau1ap
Rbm28 Aplp2 Gatad2a Vbp1 Pcdhb4 Baiap2l1 Fanca Nnmt Lhx2 Ggcx Pcna Tex261 H2ac23 Wnt5b Brpf1 Smyd2 Pcp4 Dgki Wnt11 Hdhd5 E2f1 Amotl2 Ccnf Iqgap3 App
Cdkn1b Efemp2 Gpx8 Kdm3a Lcmt2 Tmem176b Lmnb2 Ptpn6 Golt1b Ppp1r14c Stk38l Zyx Sipa1 Hoxb7 Pcdha3 Gria2 Ffar3 Dna2 Mdga1 Angpt2 Ube2c Coxfa4 Meis1 Taar1 Septin6
Dcp1b Mms22l Ddx11 Sf3b3 Tmem43 Acaa2 H2az1 Gpsm2 Nelfcd Atp7a Hoxb9 Bub1b Lsm2 Chaf1a Decr1 Acy3 Ncapd2 Vps33a Tamm41 Sec13 Ptn Crbn Icmt Ica1 Foxm1
Tlx1 Heatr5b Qrich2 Pmf1 Adamts4 Pyroxd1 Primpol Pbx1 Vasn Sugp2 Lrfn4 Snx25 Cep41 Nod1 Elmod3 Alms1 Uhrf1 Acat1 Mrpl19 Actn4 Spag5 Jazf1 Rpa3 Ift56 Topbp1

Set: Genes Up-Regulated In Baseline Differences In PC12 Htt-Q74 Vs PC12 Htt-Q23 Cells PMID28499347
Study: PMID:28499347
